# BRD-K67556876

Organism: Homo sapiens
Source: Harmonizome dataset LINCS L1000 CMAP Chemical Perturbation Consensus Signatures
Set type: small molecule perturbation
Association: gene-small molecule associations by differential expression of gene following small molecule perturbation
Measurement: gene expression by L1000 assay

Increased expression (190):
ATMIN, SACS, KRT23, OXCT1, MEAK7, GAA, B3GAT1, SRI, IMPDH2, COASY, GTF3C5, ACSL1, TUBG1, EBNA1BP2, STX11, LDHA, WNT6, DYNLL1, TRIP10, PDLIM2, LOXL1, PDE9A, PHLDA2, TICAM1, SOCS2,
PRAMEF12, TAX1BP3, SLC6A2, ELF3, ZMPSTE24, GAMT, UBOX5, HOXC8, EBI3, EEF1AKMT2, MME, EXOSC7, PANK2, MRPL28, SOHLH2, TIMCC, P3H4, ZMAT3, LALBA, SIGMAR1, TNP1, SORBS1, PPP4R1, GALE, LEF1,
ASIC2, PIWIL2, NRG2, DKK4, ADARB2, PPP2R3A, GP9, ZNF358, PITX3, RCC1, PRDM8, ACTL7B, PON2, CARD14, PYGL, CA6, PRSS23, ITGA2B, APEH, EMX1, PTPRU, RRP1B, PPIF, TMEM74B, NTM,
BCL2L1, WWTR1, TM9SF2, CASS4, SLC19A1, CNTFR, UCHL3, FASTKD4, ITPA, TMEM158, TSPY1, VWA8, TIMP1, PAX2, COL10A1, IDUA, CDKL2, OTOF, ARPC1B, ANK1, GRSF1, PCDHB6, KCNQ4, NECTIN2, CCDC40,
DHPS, KCNC3, PIGZ, LCN1, GRIK4, EGR2, CENPB, WNT7A, H1-1, PRKCG, DKKL1, NNMT, TUSC2, CCT7, EFNB3, PLA2G2E, TPM1, ARHGEF12, PSME3, KHDRBS1, DCBLD2, SAP18, INHBB, CEL, PDGFA,
GDF5, PSTPIP2, CCDC57, CD151, LRPPRC, TECPR2, FEZ1, BTG2, REC8, TERT, NF2, SOX10, HADHA, CSN2, SEZ6L2, PLAU, SNPH, HNF1B, EPHA2, PYY2, FHOD3, CCNA2, PMS2P4, SEMA6B, KPNA3,
MCMBP, MOB1A, LRRC15, AHNAK2, RNF126P1, QPCT, FGL1, PPA1, COMP, GPR161, FABP4, POLL, ZNF324B, NACC2, KLK6, RAB11B, FNDC8, FKBP1B, PF4, POU3F4, ITPR2, PRSS22, P3H3, MUC16, G6PC3,
OXCT2, NOP14, MMP7, RABGGTA, DECR1, CBFB, PSMF1, PDGFRL, NECAB3, SEMA3B, INO80D, IQCE, ZNF217, PIN1P1, TUBA3D

Decreased expression (247):
BDH1, PTPN1, ANKRD49, ZNF571, MORF4L2, LRRC31, DCAF17, DDIT4, CRYZ, CCDC93, ARHGAP25, IFNA16, CIITA, HBP1, ZNF672, ERCC4, CEBPG, ETS2, CEBPB, TAS2R16, ZNF345, BSDC1, TSC22D3, MBD4, LAX1,
XBP1, GPA33, FCHSD2, LRIF1, VPS8, OR2B6, NDUFB2, HAUS5, CYP20A1, CERT1, PDK1, PRODH, POLR2C, RAB3GAP1, DNAJB9, PELI2, LZTFL1, ZNF675, IFT20, SP140L, POLR1HASP, LINC00115, MTMR8, SNX2, CEP97,
HPGDS, ZNF529, FKBP15, HMGCR, KDM5B, FICD, RAD9A, NIPSNAP3B, OSER1, WDR33, IDI2-AS1, ZNF10, FAM163A, H1-10, ZC3H7B, UNC13B, PROZ, KNTC1, NMBR, C2CD2L, MXI1, KLF8, ARMCX3, ADAMDEC1, ISCU,
PHGDH, CCRL2, GVINP1, SCAI, GPBP1L1, OGT, TBXT, ZNF302, FASTK, APOBEC1, PITX2, SYF2, LINS1, DGKE, NUPR1, MEP1B, TRPA1, TXNRD1, PIK3IP1, BCO1, DDX5, MSTN, SLC25A38, NEU3, XPNPEP3,
ITPR1, PRKAB1, CROCCP2, TMF1, IMPA2, IFNA14, IKZF2, LRIG2, CRBN, SLC12A3, PEF1, OR2B2, ZSCAN32, PPFIBP2, CWC25, MC2R, ZNF484, STARD5, SMG1, PMFBP1, FMO5, RBM4B, MC5R, TSPAN7, LRP2BP,
JUND, ARMCX5, SPTLC2, SCN3A, HRH4, MAGEA8, FAM204A, CYLC1, EIF1B, EAF2, ATG10, RYBP, TBC1D19, GALNT12, TRIP11, KCNH2, TRMT2B, REPIN1, BTG1, SCUBE3, OTUB1, ABI3BP, IFNA21, CBX7, ZNF573,
TRAF3IP3, BAALC, NXT2, PDE3B, SSR2, FABP2, CCDC15, CNTRL, ZNF84, RHPN1-AS1, OR2W1, TOM1L1, FOXE1, NRIP3, ADTRP, ATP6V1E1, LHCGR, SAYSD1, MAPK10, CEACAM21, JOSD1, THSD7A, PIWIL1, PPP1R11, DPEP2,
ASF1A, TESK1, CD28, SELL, MPO, CPEB1, ATF6, TAS2R1, PI4KA, PKN2, ING4, GABPA, EIF1, SIDT1, DOP1B, PIK3C3, CAPG, MINAR1, THAP9, ZXDB, NR1H3, CALCOCO2, TAAR2, MTSS1, TTC21B,
NAP1L2, ARMCX1, FPGT, EZH2, ZFY, VAMP1, INHBC, FTL, ACE2, RALGPS1, SEC61B, MYEF2, MAPKAPK5-AS1, CNR2, CENPC, PLAC1, CCDC121, HLA-DQA1, CTAGE1, DSP, SIX6, TTI2, SLC2A3, PCNX4, ZCCHC4,
GSE1, ZNF767P, ZNF507, SNX13, PRDM4, LAIR1, TBCA, ASH1L, CERS6, PPARA, PHOX2A, FOXO4, ZNF224, TENT5C, PHF14, CLCN6, SNRPN, SPRING1, ZNF816, COL21A1, MGST3, SQSTM1
